Organism: Homo sapiens
Source: Enrichr library LINCS L1000 Chem Pert
Set type: genes differentially expressed after treatment with a drug or compound
Resource: https://clue.io/

Up-regulated or higher (214):
CCR9 CASQ1 ITGA4 PLS1 ASMTL ARHGAP19 ADAMTS8 NOX4 SLC27A3 MPIG6B CDC25B RAP1GAP CCKBR ATXN2L EPOR ADCYAP1 MTERF3 ABI2 TCP11L1 ARIH2 APOOL CAPN10 VAV3 GRID2 CEP72
CAPG PUDP SLC25A13 ACSF2 NFATC3 ADH5 AK2 LAP3 DAPK1 COL1A1 GTF2F1 TRAPPC3 BIRC2 ARHGAP22 ERG HEMK1 INTS3 GRIK1 KLF3-AS1 TNFAIP8 BRD3OS CYP2W1 KCNJ12 NKAPD1 TMEM156
CEP68 FBXL12 CERS4 LRRC14 NEUROG3 CDKN2A MARS1 ADCY2 DCAF10 NUDT21 CALM3 AASS KCNJ1 C2CD5 BET1 KDM4A HTR5A ASIC2 ATP5F1D GTF2H3 DARS1 NR4A1 ENTREP3 DCTD CDKN2D
CDC14A BCL2L14 OAT HIGD2A TRIM13 CASP1 KIF2C ATXN10 KRT31 DCAF11 CCDC144A APMAP GRM1 IGKC FLJ42627 ACTG1 EI24 DTX2 CFH CYP2R1 FOXRED2 ITGB1 CALU AKT1 MPC2
WASHC3 JPT2 IFNW1 HIC2 NFKBIA CA5BP1 ANKMY1 FRYL CACNA1D KLRC3 ERLIN1 LONP2 ISYNA1 APEH HAVCR1 HNF4G ITGB3BP TAFAZZIN PROM1 KIF5C C11orf71 ALG13 SPAG7 ADIPOR1 PLCE1
SUB1 L1TD1 ATG9A HLF CYP4F11 GRK6 APOE L1CAM MIA2 ADD1 ANP32A FOXJ2 MAIP1 ENDOU DTNA MVB12B CDHR1 MTERF4 VWA7 WSB1 DNAI2 CCDC106 ANKRA2 CPD HEY1
ESD NR3C1 CAV2 HIGD1B FOSL2 SMC1A ARHGEF3 DST GOLGA1 TLCD3A PAX4 ABCA4 KCNN1 NRXN3 PTK2B NOSIP NRL CBLL1 EZH1 DYNLT1 NOX5 POU3F2 ABI3BP PATJ ETV2
ZWINT PKLR BAP1 ATP11A CNKSR1 ADAM11 TMEM97 CEP170 ATP2B1 ZC3H7B HSD17B11 SNCA UBQLN2 TBXA2R COCH MSX1 ALDH1L1 UNC93B1 DHPS WNT7A IVNS1ABP DPM2 CMAS ITSN1 LIMCH1
CEP57 SPDL1 AAK1 CEP76 ASB4 PRCP PKP3 PPIL2 HMX1 SPACA9 CCL25 ARHGEF15 PNMA2 CD93

Down-regulated or lower (163):
STX4, CRB1, CENPA, INPP1, BTF3, CDH18, GMIP, ANAPC5, EPRS1, ARF1, BAHD1, CPNE6, COBLL1, ADGRB3, ADGRB1, LINC00652, C2CD2, GTPBP4, RAB4A, DGKA, NRAS, CASP3, CLIC4, CHRNA2, GAS7,
KEAP1, DNPH1, FERMT2, GNB1, GTF2H4, MYL9, CALM3, ZC2HC1C, ARL1, GTF2H5, UBE3C, AP4S1, CCDC88A, FGFR2, DEGS1, GGNBP2, SYPL1, FLNB, C22orf31, CETP, GAD1, BAD, HMGCS1, ATP5MJ, APAF1,
ATG2B, GOLGA7, FXYD6, ADAM5, PRKACA, GPATCH3, DDX3X, ACTR5, EXOC7, QTMAN, GBP1, STAT5B, IFNA2, EIF4G1, AMH, DPY19L2P2, CAPN2, GFI1B, TP53BP2, PSME2, RXYLT1, CD7, BTN3A1, CRISP3, ATG4B,
F2R, ATP7A, NUP133, COL6A1, GTF2A1, CADM3, TFDP1, TNFRSF21, LSR, H2AZ2, KCNK15, BCAR3, TPD52L2, CXCL12, ABHD2, CDC14A, FBN1, ANKRD2, H2AC8, KYAT3, FZD1, BNIP3L, NCK2, CD84, KIFBP,
GABRE, TIMM17B, EGFR, ASB1, MRPL19, CD86, HINT1, LYRM1, KDSR, CASP2, ADAM12, CDC7, DSCC1, NIPSNAP1, RECK, FHL1, AKR1C1, BMP7, DPP6, PAICS, CCNP, CDC123, PIN1, GABPB1, DAXX,
SIRAL2, GPR25, WNT6, FER1L4, GART, MAPKAPK2, ARHGEF40, MYBL2, CRK, ATP6V0A4, OXCT1, ADAM3A, EVA1B, RPL39L, FPGT, LPGAT1, CLDN9, ARNT, CARD10, ANXA5, ATP5F1C, GP1BA, GIPC1, AURKA, ACOT13,
CAPRIN1, EGFL6, BUB1, ATP6V1D, TXNL4B, ZNF862, GRAMD4, TOR1A, BDH1, COASY, IKBKB, TMEM242, BMP1

Gene set: CPC012 PC3 24H-vu0418946-2-10.0
